Organism: Homo sapiens
Source: Harmonizome dataset Carcinogenome Chemical Perturbation Carcinogenicity Signatures
Set type: small molecule perturbation
Association: gene-small molecule perturbation associations by differential expression of gene following small molecule perturbation
Measurement: gene expression by L1000 assay

Increased expression (21):
PPARG, TIPARP, SCAND1, SCRN1, IER3, ZNF589, WASF3, FOSL1, CEMIP2, POLD4, TALDO1, TXNRD1, ATP5IF1, ELAC2, SERPINE1, RANGRF, PCBD1, PHLDA2, TSG101, BOLA2B, CDPF1

Decreased expression (40):
S100A8, SNX7, SLC35F2, PGAM4, KRT14, PEX26, KAT6A, ANKRD10, KIF11, CILK1, ZG16, MELK, LMNB1, ATP6V0A4, KRT33A, AHDC1, TSPAN2, MIS18BP1, LRRC19, OBP2B, GRIA4, NFIX, ZBTB39, ATP11B, TWNK,
DDX43, SNTG2, HHLA2, FOXD2, PPP1R2C, PRDM8, HOXA6, HS3ST3B1, MAP3K13, KRTAP1-1, POU4F1, AKR1D1, SKI, CBLL1, ZNF254

Gene set: CRCGN015_MCF10A_48H:B21
dibenz(a,h)anthracene 10.95 um perturbation at 48 h in MCF10A (Carcinogenome)
